# Irinotecan_A-427

Organism: Homo sapiens
Source: Harmonizome dataset Tahoe Therapeutics Tahoe 100M Perturbation Atlas
Set type: drug perturbation
Association: gene-drug perturbation associations by differential expression of gene following drug perturbation
Measurement: gene expression by RNA-seq

Irinotecan perturbation in A-427 cell line (Tahoe Therapeutics)

Increased expression (100):
HSP90AA1, HSP90AB1, NLGN1, SEMA3C, YAP1, ROBO2, HMGA2, RRM2, ZSWIM6, WWOX, PCDH7, ERC1, VMP1, HIVEP2, ANKRD12, IMMP2L, RPS6, GAPDH, TPM3, RPS12, TMSB10, ASPH, POLA1, JMJD1C, TENM3,
PDE4D, ADIPOR2, DCBLD2, LRMDA, ANKS1B, SMC4, SCD, ZNF638, NEGR1, PRELID2, IPO7, PPP6R3, FTL, TPI1, TAS2R14, HELLS, PCDH9, HERC4, HSPA8, EZH2, CDH12, EPHA6, RAD51B, BRD2, HSPA9,
GOLGB1, ZFAND3, PCBP2, EEF1A1, NHSL1, INTS6, SPATS2, MSRB3, MBD5, AGAP1, NFAT5, RPS19, PDGFC, MED13L, TBC1D5, LRBA, PITPNC1, FNDC3B, ARL15, IGF2BP3, PTMA, EIF4G2, BABAM2, HDAC9, DIAPH3,
MDM2, RPS8, SYNE2, LGALS12, ASCC3, APLP2, PSMD14, MSH2, DNAJA1, ARID1B, HSPD1, FUS, ASXL2, SMCHD1, NEBL, PRIM2, FHIT, RIMS2, UHMK1, CNRIP1, NIPBL, FXR1, SMYD3, ASAP1, ATAD2

Decreased expression (100):
HSPA5, LMO7, VIM, STARD4, CLDN1, MMP12, ARL6IP1, MYL12B, SLC38A2, SLC2A3, KIF5B, EGLN1, ALDH1A1, SERPINB2, RAD21, H1-0, IFIH1, LARP1, KLF6, CXADR, SLC25A36, TMEM123, ZBTB20, BIRC6, SMURF2,
TOP2A, WDR43, ANXA1, ZNF217, EIF2AK1, MARS1, PGK1, NR5A2, GARS1, KLHL24, NCOR1, CDK17, RSL1D1, LOC112694756, WDR45B, CENPE, BCHE, KPNB1, MYL12A, CCNG1, CENPF, BLTP2, THOC2, GASK1B, PRR11,
AHNAK, TAF1D, NABP1, SLC25A6, HMGA1, DPYD, ERBB4, ACTG1, S100A6, TNFRSF10B, TM4SF1, NIPSNAP2, KHDRBS1, TMEM131, WASF2, BIRC2, DLC1, SLC38A1, CUBN, CNOT2, TGIF1, PAN3, NDFIP1, RPS24, RPL6,
PPM1B, KDM3A, MAP3K2, LARS1, PPP1CB, GM2A, PHLDA1, SINHCAF, COPB2, FOXK2, TXNRD1, ASPM, TSC22D2, NPEPPS, G3BP1, URI1, NCAPD2, IPMK, ASNS, ARHGAP12, NEK7, ZFP64, GNS, EDN1, TUBB
